# SRF KO MOUSE GSE23556 CREEDSID GENE 175 UP

Organism: Mus musculus (genes given as human orthologs)
Source: ChEA3 benchmark signatures
Content: genes that go up after a single transcription factor is knocked out, knocked down or overexpressed (GEO study)

Genes (246):
HNRNPH2, MYL12A, CST3, HINT2, THUMPD1, PET100, IL1R1, MPO, RPS26, AKR1A1, RPLP0, COX5B, RBMS1, ACTG1, CTSG, DDX3Y, BHLHE40, BIRC5, COX7A2, POMP, UQCRH, PAOX, CTDSP1, PADI2, RNASE6,
HARS1, KRTCAP2, CASP7, CHCHD10, EXOSC9, BUD31, NDUFA1, HNF4A, P2RY14, FBXL14, PF4, LSP1, RNF26, DMAC1, RELL1, NDUFA13, RPS21, FBXW4, NDUFS7, H2AZ1, TMEM234, HNRNPUL1, NR1I3, GAS5, DAP,
TIPIN, DNTT, FOS, UQCRC2, TMEM18, CORO1A, SLC14A1, COX7A2L, PLEK, COXFA4, CNN2, RPL35A, COX6B1, AHSP, BAG1, GMFG, CHCHD1, HDDC3, TPM4, CUTA, TPM2, RABGAP1L, SLC71A2, NDUFB8, H2BC21,
SLIRP, SATB1, SLC35E3, ERP29, COX5A, CD52, PTTG1, MN1, HPSE, RPS8, RPL41, ZC3HAV1L, NDRG1, GOLM1, PFN1, TYROBP, LGALS1, CDK19, RPS15A, PSMB5, ACTR3, ANP32E, THBD, ATP5F1E, CKAP4,
SNRPD1, RPL31, CCNB2, CST7, NOTCH1, CKAP2L, RPS29, GM2A, HMGB1, TOP2A, SRPK2, CLEC4D, BLOC1S2, NDUFV3, PHPT1, SCAMP3, RNF141, MYO1H, SNHG6, GLIPR1, CHDH, ARHGDIB, CD81, NDUFB3, RAB44,
LAPTM4B, WDR1, DUSP1, CLIC4, NEDD8, SNRPG, TMEM42, OTUB1, PSENEN, H2BC13, OAZ1, HINT1, NDUFA2, LCP1, KHSRP, GNG10, JUN, MRPS24, RPL8, GDPD3, MRPL52, PRIM1, B4GALT1, DHRS3, NDUFA3,
DYNLT2B, TMEM223, LBR, RPL36, LRRC40, FXYD5, BRK1, NDUFB5, UBE2C, COX6C, S100A8, NR2F6, CDKN3, ECI2, NDUFB11, PFDN5, UCP2, SH3BGRL3, PSMC4, GPX1, SEC61G, NDUFA5, CRIP1, RPS27L, TTC13,
POP4, ATP5MF, NDUFC1, CDK1, CNN3, S100A10, CD48, RPS15, CD74, OSTM1, CTSS, VIM, TIPE2, LY86, PAM16, PRC1, KBTBD2, COX4I1, MEF2C, MRPL30, SNRPE, MRPS21, FCER1G, RPS27A, COX6B2,
RAVER1, PTPN18, UBC, NT5DC2, RETREG1, CTXN1, SLC22A3, MRPL11, JPT1, SCNM1, EMP1, RGS10, RPL39, PPDPF, H2BC4, RPL34, NUF2, NDUFB7, MPEG1, TMSB10, SNHG8, ACTB, ATP5IF1, CDK5RAP1, TNFRSF21,
PDGFRB, SMIM1, CD34, SDHB, CDC25B, NKG7, ZC3H4, CD37, CKS2, EEF1B2, SMAP2, DBI, ADGRG3, KPNA2, PDCD5, NCOA7, CCNA2, IDH3G, UBALD2, NDUFA6, ATP5MK
